Organism: Homo sapiens
Source: Harmonizome dataset Carcinogenome Chemical Perturbation Carcinogenicity Signatures
Set type: small molecule perturbation
Association: gene-small molecule perturbation associations by differential expression of gene following small molecule perturbation
Measurement: gene expression by L1000 assay

Increased expression (1000):
VPS28, ANO10, RELB, MAMLD1, HLA-DMA, CBR3, LOXL1, CXCL2, PHKG2, CCL2, ADRB2, DNM1, E2F2, KIT, RPL39L, EGF, CSK, TERT, COL4A1, ETV1, EMX1, PTK2B, BTK, SH3BP5, NR3C1,
KIF26B, GOLGA6B, TAC4, KIF24, KCNK1, PEX11A, KRTAP2-3, TAS2R7, ST3GAL5, ZNF257, KDM4D, PAX8, PTGS2, SNCB, DYRK3, PRR15L, FRAS1, SPATA31A3, ZNF613, CCDC57, KCNAB3, CD37, BRDT, FOXE3, TCHH,
ADAM21, CCDC186, PEDS1, PRAF2, OR1E1, SLC30A4, WNT3, ZNF208, CHRM2, FBXO40, RFX3, KCNA10, CHD6, PIH1D1, C5AR2, KRT85, KRTAP1-3, ANKRD34C, OR2B6, SHOX, ANO1, PRKN, OR5I1, TRIM49B, CCDC121,
CCDC92, OPCML, ALX3, HCRTR1, PRDM5, CLCN1, PAPOLB, NPHP1, CYTH3, HERC6, PHF24, THAP9, ATP1B4, FGF16, NPHS1, NDUFAF5, GABRR1, CLUL1, ELAC1, GLRA1, GPR176, PCDHA2, CASS4, GJA9, OR11A1,
GFOD1, ZIC4, NOX3, OR3A2, FAM204A, TRHR, CRYGA, PDE11A, BRS3, SPIN2A, TAS2R4, SLC25A30, SNAI1, ZNF221, GNRH1, MGAM2, HRH2, ACOXL, ASB4, MS4A5, ZNF343, H2BC15, GFM1, NIPSNAP3B, VHL,
HRH4, NYX, IQCC, TEX13A, LINS1, CABP1, ZNF391, QSER1, KNL1, LRRTM4, ABCC9, EXOC6B, ADCY10, PPEF2, KCNV2, B3GALT5, OR2F2, AIPL1, ZNF112, GIPR, TRPC3, STXBP5L, MAGEB4, GRIK4, CTXND1,
ZFP37, SOX30, IFNA2, LOC100996750, OR2W1, ADAMTS20, CFAP68, NKX6-1, OR2B2, ADGRF1, FOXN1, IFNW1, ADAM30, CDY1, COL4A2, PDHA2, POU3F3, RAVER2, ZBTB6, PHF13, WNT7B, MROH7, TRPM6, RANBP17, ZNF235,
KCNQ4, DYNLT3, CYSLTR1, ATXN3L, IFNA8, TCEANC2, CCIN, KRT37, DDX4, ZNF225, SCAI, AMELY, NPVF, MAGEB3, KRT83, FAM135A, ZNF442, ZNF407, IFNA6, SYCP1, GNG13, CLBA1, NEU2, TDRKH, DMRT1,
TESPA1, NUS1, ZNF234, CDH9, CDK5R1, PDE6A, PPP1R3A, SLC25A31, SPO11, CCDC177, IFNA5, RPE65, ZIM2, CACNG2, RLBP1, MROH9, CALCR, ADAM2, AGAP2, ADRA1A, LINC02210-CRHR1, GRM5, RNF32, ZBTB3, FPGT-TNNI3K,
TAF7L, PDE6C, SPACA1, TRPC7, TSBP1, OR1A2, PLSCR2, GALR1, AJAP1, TEX12, TAAR2, BPY2B, MFGE8, MTMR7, KCNK13, ULBP1, MSH4, NPY4R2, HTR1B, GP5, ATP11B, NPBWR2, PARD6B, PDE5A, SLC2A4,
HTR3B, ZNF660-ZNF197, HOXD12, SUV39H2, FN3K, PLEKHH3, EXO5, BSN, TLL2, TAS2R10, FAM110D, EFNA2, GCNT4, TCP10L, PRND, PRKACG, ZPBP, LPAR4, IFNA1, SLC6A5, GNRHR, CYLC2, OCM2, TAS2R8, AKAP5,
NRXN1, UCP3, ZNF550, CABP5, IFT22, STK10, CCNA1, IRS4, P2RX3, KCNJ10, FBXO24, INSL3, ZNF674, ANKS1B, PAX7, OR3A1, PREX2, PRKG2, IDH2, CDKL2, LGALS12, ZNF780B, CDX4, GABRD, ELOA2,
PPARA, GRIN2B, LRAT, OR7C2, S1PR2, MS4A2, ADAM20, AKAP4, TMEM121, PRDM9, TAS2R9, TSKS, PLA2G3, NTN1, GABRA3, FSCN2, CHRNA10, INTS3, CETN1, PCDHGA11, CASQ1, KRTAP9-9, MSRA, PCDH11X, GABRQ,
GHR, PLA2R1, MLNR, PCDHB1, CLDN14, SEMA7A, ZNF682, LGSN, SPATA17, PGK2, NSUN7, SCRN3, SGCA, USP6, OR10H2, ANKH, VPS50, NMBR, SGCG, GRM7, GPX5, CFAP43, ZNF492, IL36A, TAS2R16,
OR12D2, ZBTB33, ZNF639, TMEM223, LOC107985101, ANKRD7, PHAF1, ZNF549, HIC1, MPIG6B, TNP2, SLC14A2, SCN2A, GRIA4, CHRNB3, RAB40A, SPATA1, DAZL, HS3ST3B1, RGL4, SSTR1, EMSY, TBX4, KSR1, MAGIX,
SCRT1, AANAT, ZNF471, SPICE1, FOXL1, FAT2, MSI1, SLCO5A1, CAPN11, TBR1, GJA5, OR2H1, LDHAL6B, OR2F1, OR1F1, OR1A1, KCNC4, CCDC9, H2AP, DLGAP1, OTUD7B, CNTN5, GTPBP10, TLL1, PAX4,
FKBP6, LMX1B, SOCS4, ASIC4, FOXD3, RBMXL2, LATS1, AQP7, SIRT4, ZNF585B, TREH, RNLS, SCNN1D, GHSR, S100G, OR7A10, MYO3A, ADAM29, SNTG2, KRTAP5-3, PURG, SIGLEC8, CNTNAP3B, BRSK2, SLC34A1,
RXFP3, GPR25, PBOV1, ZNF132, ARMCX4, GPR45, POU6F2, EFR3B, SLC9A2, GABRA1, PPARGC1B, TRPC5, DRD4, TOM1L2, MC5R, HOXB8, RFPL1, FRMPD4, TCP11, AFF2, ACR, MEF2C, CNGB3, SCN2B, CNKSR2,
SPINT4, TIGD6, SLC22A13, DYRK1B, LIM2, OR7C1, NACA2, PDE12, FAABTP, OR2J3, DGKI, CCKBR, GSC2, MTNR1A, HR, MYLK3, MC3R, PRKG1, RNASE12, TNFRSF11B, PCDHB8, MAGEC3, ZNF592, JADE2, PRKCQ,
ADRB1, PDZD7, TEF, B3GALT1, FOXD2, CBL, PPIAL4H, ANP32D, GPR50, IL21, LRRN2, XCR1, CARD14, ZNF81, GCM2, ST7L, KRT35, EPHA3, MYT1L, GEMIN8, CCT8L2, KCNC1, TSSK1B, IMPG1, GABRA6,
BMP15, VWA7, SASH3, TUBAL3, CCDC144A, MLLT11, SLC52A1, ARHGAP28, CMA1, GPR22, LINC02854, CCDC28B, DNAAF3, NOL10, TBCEL, JAK2, NELL1, POU1F1, RNF17, OR1D2, GUCY2F, SHCBP1L, SPATA6L, SPATA31C1, CRYBA1,
GPR52, AP4E1, KLK15, GRK4, LOC102725023, RAD21L1, DNAJC28, ZNF80, DCC, TRDN, POPDC2, GRK1, LRIT1, CHRM5, MORC1, GPR85, ZNF280B, CRHR2, ZNF749, MMP27, KISS1, ZNF157, FGF23, PRKCE, KCNH4,
GRM6, PALS1, PTTG2, NPY2R, STON1-GTF2A1L, WNT8B, LUZP2, KRT12, CNTN6, PACC1, FGF8, CCDC134, OR2H2, KCNH6, WRNIP1, MYO16, SOX3, PPIL6, MCF2L2, TACR3, SPAM1, NFKBIE, CACNA1E, ZFP2, NTM,
AGBL3, GRIK3, KCNA4, RPS6KA6, LGALS13, MPL, KCNJ1, PSORS1C1, NANOS3, QPCTL, CHRNB4, MTRF1L, ROS1, B3GALT2, MEOX1, TFAP4, CCDC82, FOXH1, SLC1A6, BCO1, TBX5, POU3F4, KCNJ6, TSSK2, DRD3,
MKRN3, FAM13C, SH2B2, CPLX2, GPR68, ITGAX, GLP2R, ZNF154, CAMK2A, GABRA5, PNMA3, ALK, MAP3K13, HTR1E, ANO2, TRPM8, GRID2, FSTL4, SOX1, CYLC1, GRIN2A, SLC9A3, NEUROD4, HES2, KRT33B,
USH2A, OTOR, AFAP1, ITGA8, FGF22, SLC17A7, CACNA1G, NPAP1, PYGO1, PRRG2, PRKCH, CNGB1, FSHR, SLC2A11, HTR2A, TEX13B, RRH, REM1, GABBR2, LY9, C1QTNF3, ZNF37A, CEP41, IKZF2, TET3,
H4C7, CTAGE1, CATSPERG, ADAMTS7, POM121L2, HTR7, ADAM18, GRIN2C, SHB, CCDC85B, MCPH1, AMHR2, IL5RA, ALG12, CYSLTR2, GRIN2D, A4GNT, ZNF780A, FBXL8, STXBP2, ATF7, CABYR, ACSM1, PDCD1, GSG1,
GABRG3, BFSP1, TNFSF11, GRHL2, AMOT, CDH20, BRWD1, SPTLC2, DUSP21, ZNF214, CASR, OPN1SW, CACNA1C, KLRC4, IRGC, ZNF778, THNSL1, KCNJ13, MAP4K2, LHX2, BMP8B, STAT3, STYK1, OR12D3, DSCAM,
OR2J2, ZNF184, LRRC3, OSBPL7, VPS53, CARMIL1, JPH3, SIGLEC6, DNAH2, FNDC8, BUB1B-PAK6, NR1H2, ATP2B3, CETP, SYN1, OMP, MANEA, GPR135, OPRM1, LAMB4, PROP1, ACTL7B, TTC22, LHX1, FUT9,
CNTLN, FAM124B, TSC22D3, ALOXE3, KHDC1L, HHAT, SEMG2, HTR6, LY6H, ANKRD2, IRF5, ACKR2, GRM1, ZKSCAN3, CDADC1, IKZF4, PCDHB11, PFKFB2, OR1D4, NEUROG3, OR1E2, TRIM49D2, GRIK1, PYCR1, DNAAF8,
CRH, ZP2, SIGLEC15, OR1G1, FRS3, CFAP46, PEAK1, ADRA1D, LSR, BACE2, GFER, CCDC7, KCND1, HAVCR1, SCN4A, TBX1, ADGB, PTPRT, BTG4, INSL6, FGF7, PRMT8, COL8A1, ADRA2B, ST8SIA2,
DCHS2, DTX2, EDDM3A, ZNF135, TAS2R13, HPCAL4, TDRD1, DOP1B, GML, SHH, RLN2, NKX2-8, TBC1D10C, INTS5, CDK10, CRYGB, GLRA3, DIO2, NEUROD2, SLC26A4, PITPNM3, MCHR1, SEMA3D, SPTLC3, DHRS12,
COL13A1, KIAA0513, CDH8, NEURL1, ATP8B3, SLC30A3, GBX2, LBX1, HCN4, NR2E3, MYOZ2, MYEF2, TAF6L, SHC3, BDNF, IL17F, MMP16, PRDM16, CEMP1, PAPOLG, NOL6, NDUFAF7, HUNK, PCDHA3, SLC24A4,
DIAPH3, FOXE1, RNF208, DLX6, NRG2, PCDHA9, XRCC3, ASCL2, ODF1, S1PR5, OXT, JAK3, CIB2, SLC15A2, SYNE1, MGAT4C, LUZP4, ZNF507, PRDM8, RCVRN, FKBP14, NTSR1, SLC5A12, TRIM23, TBX6,
PSG11, HYDIN, SSX3, SOCS5, UNC93A, PXDNL, CCDC70, TRPC6, SLC5A2, HOXC13, MAPK4, PCYT1B, IFT54, BTBD8, RIMBP2, FAM90A1, F2RL2, PRKCG, HOXA3, GNAI1, SLC5A4, CILP, TTC21B, ZMYM1, GPR21,
MAFK, TPSD1, EMC10, DKKL1, COLEC10, DNTT, SPTBN2, SP4, SCN8A, ASH1L, PSIP1, PGLYRP4, CYP2R1, BCL2L10, POLM, PHKA1, FBXW10B, KIAA1549L, SLC19A3, SOX14, IQSEC2, SLC5A7, N4BP3, ZNF287, APOBEC2,
SRY, PLSCR3, GALR2, ADAMTS8, UPK3A, KRT3, PADI4, GRWD1, ABCD2, NHLRC1, NCR1, NPHS2, ACE2, BRINP1, TULP2, CRYBA4, LMO7, MRLN, LRP1B, MPPED1, NNT, SLCO1C1, MYOD1, ETV3, BRCA2,
SLC12A5, ANKRD26, B4GALNT1, TP53TG5, CLDN9, ZBTB44, GPER1, ADTRP, NR6A1, MOGAT3, NME8, GLI1, NTN3, KCNJ4, TAF13, CABP2, SNX16, UCN, WSCD1, GNAT1, ENTREP2, GLT8D2, IL3, GTF2IRD2B, ADGRE3,
NEB, MYF6, PITX2, HTR5A, UBQLN3, DGKB, PLEKHA6, OR10H1, RNF14, ODAD2, ACSBG2, TFDP3, ZBTB5, NDST3, GNAT3, DLGAP2, TLE6, SIX6, FUT2, OR7A17, TANC2, PRAMEF13, LRRTM2, ZFR2, TBC1D22B,
DDX25, SQOR, KIF5A, MEP1B, BBS7, DTNB, SLC18A1, SHANK1, CACNB4, ACRV1, EPHB1, UNC5C, SLC8A1, SOX18, PAPPA, GP6, MMP25, NEUROG2, ZNF667, WNT1, HOXA1, RPL3L, TTC23, GNAT2, CACNA1S

Decreased expression (1000):
SLC7A5, PPP2R3C, PUF60, STK25, HAT1, LOC124907782, TMEM50A, PEG10, ANKRD10, SYNE2, TRIB3, COG4, DPH2, PIK3R4, UBE3C, TIMM9, ILK, NIT1, DUSP6, ITFG1, CPSF4, AKAP8, GALE, RPIA, HSD17B10,
ZMIZ1, SLC25A32, DECR1, C5, EIF4EBP1, BDH1, LAP3, TOPBP1, CHMP4B, HSD17B11, BLCAP, MRPS16, DYNC1I2, ATP6V0B, ARFIP2, NLRP2B, PLK1, STX4, CASP3, AXIN1, ENY2, SCRIB, PCBD1, DERA, SNX6,
LYRM1, HSPE1, LPGAT1, CTNNAL1, B4GAT1, ERO1A, OXSR1, PRCP, IGF2BP2, GTPBP8, TSEN2, SACM1L, G3BP1, AKR7A2, PSMD3, FAM50A, CETN3, CRYZ, CTSL, TBCB, BECN1, SRP54, KHDC4, NUDC, STUB1,
UGDH, MRTO4, PSMB10, FBXO7, NT5DC2, CAP1, ITGAE, SYNGAP1, FAH, CARM1, MXRA7, TRIB1, MRPS7, TES, REEP5, UTP18, ZW10, C1QB, PDLIM1, CKS1B, USP1, HACD2, JUN, CD320, NUP107,
LAMTOR2, CDK7, BRD7, ETFB, ENTPD6, EZH2, TMED10, CNDP2, CDC45, CBFB, JMJD6, MKNK1, HYOU1, UAP1, CES2, B4GALT5, DNM1L, ISOC1, LRRC47, ERCC3, MZT2A, PTPN1, HSPA5, PGAM4, RNASE7,
ZMPSTE24, CRTAP, SUV39H1, CIAO2B, CDC25B, PFDN2, CERS6, MTFR1, MED28, DHRS7, FN3KRP, DUSP14, ABT1, PTPN6, PLCB3, PSMF1, NISCH, ABCF3, NUP62, SSRP1, RPS4Y1, FABP5, TRAP1, SCAND1, AHSA1,
APH1A, SHMT2, ZNF274, C1QA, SAE1, CCT6A, ENOPH1, NAE1, NOL11, SMC3, CARS2, TWF2, RAB21, PTPRK, SKIC2, ATF6, COG7, SNF8, AGPS, CASC3, TGFBR3, ACLY, DDIT4, GMPPA, CEBPG,
EIF6, GRPEL1, GBE1, SEC61A1, SSB, VAT1, IARS2, COX17, SESN1, SMPD4, CCNB2, MRPS22, CDC20, DDX3Y, TOMM34, PSME2, ATP5MC3, PSMC6, ABCE1, BCS1L, SPRY2, FAF1, DFFA, NUP133, MID1IP1,
SCCPDH, MYC, PLOD3, TXLNA, FCER1G, MLEC, ITGB2, ANAPC1, RAB7A, H2BC12, HEATR1, CCNA2, PCCB, WASHC5, GOLGA4, NR0B2, RPN1, LBR, CEBPB, P4HA1, TMEM248, PLS3, IST1, CNOT2, NEMF,
DDX47, PCID2, UBE2K, CCT3, BMS1, USP14, LONP1, CCNH, ARPP19, UCK2, S100A9, NAP1L4, AUP1, NVL, VPS35, PLEKHA5, CAMK2N1, ID2, NCOA6, PMF1-BGLAP, SQSTM1, SEC61G, YME1L1, ETS1, HIF1A,
PRPF3, ALOX5AP, NETO2, ATP6AP1, EIF2B5, NUCKS1, SLIRP, SLC35B1, COMMD3-BMI1, DPYSL2, PNN, TYROBP, DNAJB2, MRPL58, NCKAP1, LRPAP1, KDM1A, NACAD, IRAK1, POLR2I, CKLF-CMTM1, POLR3E, LUC7L2, CTPS1, RNF167,
TXNL4B, ZC3H15, H1-0, HNRNPC, CCDC59, MED24, DDOST, EIF2AK3, CDK4, PRPSAP1, GCH1, SF3B2, FOSL1, MYBL2, MTR, ATP1A4, APMAP, LGMN, BZW2, LRRC42, GTF3C3, NUP85, DTYMK, EXOSC8, SDHC,
MEA1, PHKB, FBXL12, BFAR, FHL2, MAN2A1, CALM3, HSP90B1, VPS4A, DNAJA2, FAT1, CST7, RUSC1, RALGAPA1, MANF, KEAP1, ACTN4, APOB, EMC2, CPNE3, RPS6KA1, TM9SF2, ORC6, NOC3L, WAPL,
FOXM1, PSMB6, STAT1, CDK5RAP1, GFPT1, NCAPD2, MRC1, COX8A, HSPB1, ITIH2, RAN, SRPRB, PBX3, HNRNPF, BZW1, TOMM70, SLC66A2, GORASP2, YRDC, EXOC2, CTNNB1, NEDD8, EIF2B4, DNAJA3, ELOVL6,
SDHB, HMGCS1, MTDH, CYB5R3, RBM14-RBM4, ADGRA3, IGFBP2, MACF1, ECD, SS18L2, INSIG2, PCNA, MYDGF, ATP6V1E1, HRAS, RNMT, ESF1, MRPS35, ITGAV, CCND3, ENTREP3, SEC24B, ITGB3BP, MTHFD1, TMEM147,
XRCC6, TOMM22, SLC35A1, ATP1B1, AHSG, PDIA6, MAPK6, S100P, WDR83OS, DHX15, COG2, DIABLO, CAPZB, NSF, RBM42, IGFBP1, FKBP4, ICE1, SAP130, FAIM, CTSA, COA3, ZNHIT6, GSK3B, MZT2B,
PDZD8, UCKL1, CKAP5, ATP6V0C, HSPBP1, HSPD1, ZFP36, CH25H, UTP20, YARS1, CDC42SE1, EPS8, MPHOSPH6, ASXL1, ELOVL1, SAP30BP, NMT1, CALR, MVP, TMEM109, SRFBP1, ACBD3, DNAJC3, CSE1L, SARAF,
ATP5ME, EEF1E1, HMOX1, TOMM40, HNRNPM, COPS7B, RTCA, AAMP, APOA2, AK6, SNRNP25, DRAP1, EPB41L2, PAQR6, CDK1, MANBA, PTS, CAMK1, NEFM, PTPN12, WDR12, PIGT, TXN2, TMEM123, GGH,
EXOSC10, FAM168B, TPM4, SYF2, TRIM39-RPP21, DYNLRB1, HNRNPR, TSR2, EMC6, RPS19, ARL6IP1, PSMA3, GTF3C1, TAF11, GBP1, FMR1, ALDOC, LSM3, AMBP, TSPAN8, ELAVL1, XPO6, NUDT21, LAMTOR5, CEBPZ,
VSIG4, LYRM4, ACIN1, CERS2, DUS1L, DHCR24, PSMD9, SRSF10, ILKAP, CAPZA1, CHUK, KDSR, RBPJ, PPP1R14B, SDC2, SLC75A1, HERPUD1, NDUFA9, H2AC19, LRPPRC, BSDC1, HNRNPA3, CCDC90B, RYK, MRPL4,
KDM5D, IMPA1, PLOD1, TCEAL4, STAB1, KRT23, TFPT, ESYT1, DNAJC5, EXOSC9, RRAGC, VAPB, NOL7, POP5, GAMT, PEX19, SMARCA4, PSMG1, GCNT1, AGAP1, TAC1, TOP2A, NOLC1, MPST, DNMT1,
FGL1, TAX1BP3, PYROXD1, GNG5, CANT1, MGRN1, MSX1, CDHR1, INHBE, SUCO, PLA2G15, DCTD, MTX1, SUMF2, NUP54, SNRPF, IMP4, CAB39, NELFE, SPDEF, QDPR, ZNF593, MRM3, GOLT1B, BYSL,
HNRNPA2B1, NOP56, APOA1, TENT4A, ZCCHC8, DARS1, GRN, GAB2, ELOA, RAP1GAP, TNPO1, MRPL9, HDAC2, GTPBP6, TIMM13, PCM1, ARPC2, PSMD14, RABGGTB, PLIN2, ORMDL2, MAIP1, HSPH1, NDUFS1, AGMAT,
TMEM176A, CNIH4, MTERF3, GOT2, GSDMB, TMX1, BIRC5, PEBP1, SH3D19, TRAPPC4, FRYL, NME1, WSB2, RPL19, G3BP2, STX18, SAP30, PPID, UBE2C, WEE1, NDUFB2, VEGFB, P4HA2, NFKBIA, RECQL,
ZFR, ATP7B, TFB1M, TBC1D4, CSNK2A2, CLTC, ARPC5L, VPS4B, HNRNPH3, GRID1, PRPF31, MPC2, PSMB2, TP53I3, SNRPC, SLC4A2, SEH1L, PGLS, COCH, NPLOC4, THUMPD1, CMC2, NUP155, AATF, SLC5A6,
CUL4A, PCNP, GATB, PDF, GNB5, ANP32B, EIF4G1, GMFB, VDAC2, TIMM17B, MAGOHB, PRR13, CTSG, PIK3CA, CFAP20, GLRX, PITPNB, LAMP1, DNAJC7, ITIH3, YTHDC1, EIF3CL, CCT7, RRN3, RAD21,
APOH, MNAT1, NME2, BAZ1A, NCSTN, ENO2, SDF2L1, A2M, TGFBR2, MRPL23, LRRC59, ANXA7, PTGES3, MAPRE1, H1-2, LSM6, KLHDC2, USO1, APOE, GLUL, RBCK1, RAI14, SLC39A14, UBL5, CNN3,
MRPL33, DCPS, RPP40, SPAG16, SELENOW, TGFBRAP1, SHC1, USP39, PSMD12, PRCC, COMMD1, PRPF38B, ZBTB38, RAB5C, KTN1, RETREG2, CEACAM5, CEBPD, RPS15A, HSPA1B, CARS1, C1QBP, PSME3, ARL8B, TMBIM1,
CCT2, KDELR2, GTPBP3, RAP1GDS1, CNPY2, ACTR3, MRPS17, DDB1, ST6GALNAC2, GDF15, RNF40, TRPC4AP, RTCB, TMBIM4, GADD45GIP1, HNRNPDL, MTMR6, FKBP9, NOP2, RNPEP, IRF3, DEK, YEATS4, P4HB, XPO1,
SPHK1, IL2RB, SF3B1, YARS2, CCL4, CMPK1, PMPCA, DHX16, ELAC2, PAQR4, RHOC, SRSF9, NECAP2, SDCBP, ARFGAP2, SRPK1, IGFLR1, IFT25, RBM15B, OSTF1, PA2G4, MOB4, TCTN2, TCEA2, SRRM1,
NTAN1, DAZAP1, COASY, TPX2, NCAPG2, CENPT, POLR2K, RAD54L2, MTX2, UTP6, ASL, SOAT2, COPG1, HSP90AA1, ARL6IP4, GNAI2, SARS1, CD164, TMED1, SERPIND1, TBC1D15, ARHGAP9, FNTA, KANSL1, U2SURP,
LPCAT1, NDUFS6, CIRBP, KIF2A, GFUS, RAB22A, TUBG1, STIP1, SNRPB2, LYZ, GLOD4, LAPTM4B, TTC38, IFRD1, GADD45A, PNO1, SLC25A13, BMP4, SMIM10L1, POLR1B, PRDX4, DNAJC8, UQCRQ, SUPT5H, MRPS10,
ZNHIT3, ACY1, MRPL12, IPO13, SUPT16H, TUBB6, CDKN1B, SERPINE1, CDK18, TFAM, UFC1, PPT1, NELFB, UQCR11, ACTR10, TSPAN6, RPS6, NPC2, POLR1A, CD99, BNIP3, RALA, CDPF1, LRRC40, HMGXB4,
GNAS, SLC38A10, METTL22, TJAP1, SNRPA1, ZNF395, NDUFS2, IDH3B, SNRNP40, LOC128125814, FOXO1, TOP2B, SERPINB1, CHD1, NSG1, PHLDA2, DNAJC9, TTLL12, AZU1, TUFM, NR2F6, PDCD5, GABPB1, DDX49, PDS5A,
SLC67A1, SECISBP2L, WIPF2, TUBB2A, SNRPG, TDG, MNT, PIK3C2A, PLEKHJ1, SNW1, CUEDC2, PPP1R7, RPL32, CP, ADIPOR2, EIF1AY, MCFD2, DKC1, DNAJB1, H1-4, GINS1, LUC7L3, CNIH1, TMSB4X, TOMM6,
PTDSS1, CHCHD7, ZBED1, SMARCE1, PAX6, PAM16, UBAP2L, GSTT1, BLOC1S1, PEPD, TSG101, NDUFC1, SART3, TAF2, VPS45, NDUFA10, EMC8, RNASE3, POLR2H, TNFRSF21, AGFG1, RNASE2, RRM1, PPP2R2A, SCFD1,
SERPINA7, SLC7A11, SLC35D1, OGFOD1, MOAP1, CHD8, TPPP3, SLC25A14, RFC2, HMGCL, USP8, FKBP1C, PRPF6, THOC1, PDIA5, MSMO1, PABPC1, TOMM20, POLR2G, SFXN1, GAR1, RGN, KLHL21, ZFAND1, NUP205,
EIPR1, CLTB, FANCE, DCP1A, SYNCRIP, TUBB2B, TUBB4B, NOL8, AIMP1, FABP1, PPP1R8, PAXIP1, FKBP3, CIAPIN1, PRKAR1A, TMED5, WBP2, ZC3H11B, AHCTF1, PTBP1, RBM39, BABAM1, PSMC5, CDCA8, FTH1,
TMEM176B, CCL20, HNRNPUL1, NFS1, ARHGDIB, UQCR10, SLC2A9, LAMP2, GID8, HNRNPL, RUVBL2, AASDHPPT, PGAP3, TPM1, BUB3, TRAM1, MACROH2A2, RTN2, NIT2, SFSWAP, DHX8, PTCD3, PANK2, PNKP, CTSD,
SV2C, TARS1, MCTS1, SH3GLB1, SAMM50, FGG, HNRNPAB, ITPA, CNBP, NDUFA1, ELANE, ETFA, SNRPD2, ILF2, EAPP, NAT10, RWDD3, TNIP2, ASGR2, NUDT15, SRSF2, PDIA4, CLNS1A, CDC123, VKORC1

Gene list: CRCGN014_HEPG2_24H:N04
chlorobenzene 39.6 um perturbation at 24 h in HEPG2 (Carcinogenome)
